Compound: STOCK1N-28457
Species: Homo sapiens
Database: DSigDB
Evidence: expression signature from Connectivity Map microarrays

Down in MCF7 cells (132):
- PSMC3 (proteasome 26S subunit, ATPase 3)
- BRIP1 (BRCA1 interacting DNA helicase 1)
- GAPDH (glyceraldehyde-3-phosphate dehydrogenase)
- STIP1 (stress induced phosphoprotein 1)
- SQLE (squalene epoxidase)
- OTUB1 (OTU deubiquitinase, ubiquitin aldehyde binding 1)
- TSPAN4 (tetraspanin 4)
- ACOT7 (acyl-CoA thioesterase 7)
- PDIA3 (protein disulfide isomerase family A member 3)
- USP10 (ubiquitin specific peptidase 10)
- NBPF15 (NBPF member 15)
- TBC1D3P1-DHX40P1 (TBC1D3P1-DHX40P1 readthrough, transcribed pseudogene)
- TUBD1 (tubulin delta 1)
- GATD3 (glutamine amidotransferase class 1 domain containing 3)
- ACLY (ATP citrate lyase)
- LAPTM4B (lysosomal protein transmembrane 4 beta)
- NBPF11 (NBPF member 11)
- TRRAP (transformation/transcription domain associated protein)
- BUB1 (BUB1 mitotic checkpoint serine/threonine kinase)
- PSENEN (presenilin enhancer, gamma-secretase subunit)
- PGD (phosphogluconate dehydrogenase)
- DVL3 (dishevelled segment polarity protein 3)
- PLEC (plectin)
- GANAB (glucosidase II alpha subunit)
- NAPA (NSF attachment protein alpha)
- PDAP1 (PDGFA associated protein 1)
- SDHC (succinate dehydrogenase complex subunit C)
- ANP32A (acidic nuclear phosphoprotein 32 family member A)
- KIF22 (kinesin family member 22)
- PICALM (phosphatidylinositol binding clathrin assembly protein)
- CLDN3 (claudin 3)
- AP1S1 (adaptor related protein complex 1 subunit sigma 1)
- PIP5K1A (phosphatidylinositol-4-phosphate 5-kinase type 1 alpha)
- CRK (CRK proto-oncogene, adaptor protein)
- POGK (pogo transposable element derived with KRAB domain)
- MUC1 (mucin 1, cell surface associated)
- ZNF652 (zinc finger protein 652)
- SH3GLB2 (SH3 domain containing GRB2 like, endophilin B2)
- ZFYVE21 (zinc finger FYVE-type containing 21)
- LOC100505991
- PRPF4 (pre-mRNA splicing tri-snRNP complex factor PRPF4)
- NBPF12 (NBPF member 12)
- BRCC3 (BRCA1/BRCA2-containing complex subunit 3)
- ATP6V1A (ATPase H+ transporting V1 subunit A)
- PIGC (phosphatidylinositol glycan anchor biosynthesis class C)
- CDC37 (cell division cycle 37, HSP90 cochaperone)
- CCZ1B (CCZ1B vacuolar protein trafficking and biogenesis associated)
- FUS (FUS DNA/RNA binding protein)
- SRSF1 (serine and arginine rich splicing factor 1)
- NBPF14 (NBPF member 14)
- ARPC4 (actin related protein 2/3 complex subunit 4)
- MIR4745 (microRNA 4745)
- PRKDC (protein kinase, DNA-activated, catalytic subunit)
- YWHAZ (tyrosine 3-monooxygenase/tryptophan 5-monooxygenase activation protein zeta)
- TUG1 (taurine up-regulated 1)
- MIR3620 (microRNA 3620)
- ERG28 (ergosterol biosynthesis 28 homolog)
- WARS1 (tryptophanyl-tRNA synthetase 1)
- SMG7 (SMG7 nonsense mediated mRNA decay factor)
- CDV3 (CDV3 homolog)
- P4HB (prolyl 4-hydroxylase subunit beta)
- ACTB (actin beta)
- NBPF10 (NBPF member 10)
- KDELR1 (KDEL endoplasmic reticulum protein retention receptor 1)
- MSH6 (mutS homolog 6)
- GDE1 (glycerophosphodiester phosphodiesterase 1)
- RHOBTB3 (Rho related BTB domain containing 3)
- VAMP3 (vesicle associated membrane protein 3)
- MAT2A (methionine adenosyltransferase 2A)
- DCAF11 (DDB1 and CUL4 associated factor 11)
- RBBP4 (RB binding protein 4, chromatin remodeling factor)
- GINS4 (GINS complex subunit 4)
- EIF2S3 (eukaryotic translation initiation factor 2 subunit gamma)
- GPX3 (glutathione peroxidase 3)
- LSM4 (LSM4 homolog, U6 small nuclear RNA and mRNA degradation associated)
- PI4KB (phosphatidylinositol 4-kinase beta)
- MCM4 (minichromosome maintenance complex component 4)
- CAPN7 (calpain 7)
- TMEM230 (transmembrane protein 230)
- TNFRSF12A (TNF receptor superfamily member 12A)
- PRP4K (pre-mRNA processing factor kinase PRP4K)
- CCZ1 (CCZ1 vacuolar protein trafficking and biogenesis associated)
- GNL3L (G protein nucleolar 3 like)
- NBPF9 (NBPF member 9)
- VDAC1 (voltage dependent anion channel 1)
- CLPTM1 (CLPTM1 regulator of GABA type A receptor forward trafficking)
- CA12 (carbonic anhydrase 12)
- PRPF40A (pre-mRNA processing factor 40A)
- SLC25A11 (solute carrier family 25 member 11)
- MYDGF (myeloid derived growth factor)
- GDI2 (GDP dissociation inhibitor 2)
- TMED2 (transmembrane p24 trafficking protein 2)
- LAMP1 (lysosome associated membrane protein 1)
- TKT (transketolase)
- LDLR (low density lipoprotein receptor)
- UBE2M (ubiquitin conjugating enzyme E2 M)
- MED6 (mediator complex subunit 6)
- ARF1 (ARF GTPase 1)
- PPIF (peptidylprolyl isomerase F)
- TAGLN2 (transgelin 2)
- EIF5A (eukaryotic translation initiation factor 5A)
- HIRA (histone cell cycle regulator)
- ENO1 (enolase 1)
- APLP2 (amyloid beta precursor like protein 2)
- RRM1 (ribonucleotide reductase catalytic subunit M1)
- FNTB (farnesyltransferase, CAAX box, subunit beta)
- NBPF7P (NBPF member 7, pseudogene)
- HSP90AB1 (heat shock protein 90 alpha family class B member 1)
- HMG20B (high mobility group 20B)
- MPDU1 (mannose-P-dolichol utilization defect 1)
- CHURC1-FNTB (CHURC1-FNTB readthrough)
- RAB5A (RAB5A, member RAS oncogene family)
- WDR1 (WD repeat domain 1)
- HPCAL1 (hippocalcin like 1)
- PTBP1 (polypyrimidine tract binding protein 1)
- USP34 (ubiquitin specific peptidase 34)
- NBPF8 (NBPF member 8)
- ABCF2 (ATP binding cassette subfamily F member 2)
- CDH1 (cadherin 1)
- DNASE2 (deoxyribonuclease 2, lysosomal)
- GET3 (guided entry of tail-anchored proteins factor 3, ATPase)
- KPNA1 (karyopherin subunit alpha 1)
- RFC5 (replication factor C subunit 5)
- PRKAB1 (protein kinase AMP-activated non-catalytic subunit beta 1)
- CRIP2 (cysteine rich protein 2)
- DAZAP2 (DAZ associated protein 2)
- POLR2E (RNA polymerase II, I and III subunit E)
- ID1 (inhibitor of DNA binding 1)
- NOTCH2 (notch receptor 2)
- PLPBP (pyridoxal phosphate binding protein)
- RNFT1 (ring finger protein, transmembrane 1)
- PRUNE1 (prune exopolyphosphatase 1)

Down in PC3 cells (14):
ANKRD12, ARPC4, CD44, ENO1, F2RL1, FH, GATD3, MRPS12, PLAU, PRNP, PRPF31, SLC29A1, TMEM230, TRRAP

Up in PC3 cells (6):
DMP1, ESR1, MDM2, POLH, SIX3, TNP2
